Organism: Homo sapiens
Source: Enrichr library RummaGEO DrugPerturbations 2025
Set type: genes differentially expressed after treatment with a drug or compound
Resource: https://rummageo.com/

Up-regulated or higher (621):
AARS1, ABHD4, ABI3, ACAD11, ACP2, ADGRG1, ADGRG6, AFF4, AIG1, AKAP17A, AKAP8L, ALDH1A3, ALDH2, ALKBH3, AMZ2, ANKH, ANKRA2, ANO10, ANXA7, APBA3, APH1B, APOL2, ARFGAP1, ARFGAP3, ARFGEF2,
ARG2, ARHGAP32, ARHGAP44, ARHGEF2, ARL8B, ARRDC3, ASCC2, ASNS, ASPH, ASS1, ASTN1, ATF3, ATOSA, ATP11A, ATP11B, ATP1B3, ATP2B4, ATP2C2, ATP6V0E1, ATP6V1D, ATXN3, AZIN2, B3GALNT2, B4GALT4, BBS5,
BCAP29, BCL10, BEST1, BEX4, BHLHE40, BLVRA, BNIP1, BNIP2, BOD1, BOD1L1, BSCL2, BTG2, C1RL, C2orf76, C6orf89, C9orf72, CACNA1H, CAMKK1, CAPN2, CAPN5, CAPRIN2, CBFA2T2, CBX4, CC2D1B, CCDC149,
CCDC174, CCDC50, CCDC6, CCDC93, CCNG1, CCNK, CCNT2, CCPG1, CDC37L1, CDC42BPB, CDCA7L, CDK5RAP1, CDR2, CEBPG, CEP57, CES1, CFAP263, CHST1, CIART, CIPC, CLCN3, CLCN6, CLDN12, CLK3, CLSTN1,
CLSTN3, CNNM2, COBLL1, COG1, COG3, COL6A1, COL6A2, COLEC11, COPG1, COX7A2L, CPEB4, CREBRF, CREG1, CRY2, CSGALNACT2, CSNK1D, CTBS, CTNNA1, CYFIP2, CYLD, CYP2R1, CYSTM1, DAD1, DAPK2, DCAF5,
DDX42, DGKD, DLG5, DLGAP4, DMGDH, DNAJB11, DNAJB9, DNAJC1, DOK7, DOP1B, DTNB, DUSP15, DUSP5, ECHDC2, EDEM1, EEIG1, EFS, EGFL7, EIF1, EIF3M, EIF4A2, EIF4EBP1, ELF3, ELP2, EMC3,
EMC7, EMD, ENTPD5, ENTPD6, EOLA2, EPB41L4B, EPB41L5, EPHX1, ERBIN, ERN1, ERO1B, ERP44, ERRFI1, ESRP1, FAM111A, FAM120AOS, FAM161B, FAM174B, FAM204A, FAM43A, FAM50A, FBXO11, FHIP2A, FICD, FKBP11,
FLCN, FLNA, FLYWCH1, FMR1, FNDC3B, FNIP1, FNTA, FOXO3, FRY, FTHL17, FXR1, FYRD1, GABARAPL1, GADD45B, GARS1, GCLM, GFPT1, GGNBP2, GHITM, GKAP1, GMEB2, GMNN, GNL3, GNPDA1, GOLGA3,
GOLGA6L9, GOLGA8B, GOLGB1, GOLPH3L, GOLT1A, GOSR2, GPCPD1, GPRIN2, GPT2, GRAMD1A, GRB10, GRPEL2, GSN, GSTT2B, GTF2E2, GTF2H2, GTF2IRD1, GTPBP2, GZF1, H1-2, H2AC19, H2AC6, H2BC12, H2BC15, H2BC21,
H2BC5, H3-3B, H3C7, HARS1, HDDC2, HECTD1, HERPUD1, HEXA, HIP1R, HLCS, HMGXB3, HMOX1, HOMER2, HOPX, HSF1, HSP90B1, HSPA5, HUS1, ICA1, IDE, IDH1, IFT172, IL6R, INPP5B, IRF1,
IRF2BPL, IRF7, IRX2, ISCU, ITGA6, JDP2, JMY, JUN, KANSL3, KDM5B, KDM7A, KIAA1191, KIF3A, KLC1, KLF15, KLHL24, KNDC1, KPNA4, KRT18, KRT24, KRT75, KTN1, LARP6, LARS1, LIFR,
LIMCH1, LIN7C, LIX1L, LMAN1, LMBR1L, LPP, LRIG1, LRRFIP2, LSM10, LTF, LYST, LZTS3, MAGEA10, MAN1B1, MANBA, MAP1LC3B, MAPK6, MARCHF5, MARCHF6, MARF1, MARK3, MARS1, MCFD2, MCPH1, MDM2,
MERTK, MGMT, MICU3, MID2, MIDEAS, MIIP, MIMS2, MKNK2, MMAB, MMADHC, MMP1, MOSPD1, MPV17, MSANTD3, MSH3, MSN, MSTO1, MT1F, MTARC2, MTFR1, MTMR3, MTX2, MYO10, MYO5A, MYO6,
NADK2, NAMPT, NATD1, NBR1, NCKAP5L, NCOA1, NDFIP1, NEBL, NEDD4L, NEK9, NFIL3, NIBAN1, NINJ1, NQO1, NQO2, NR1D1, NR1D2, NSD3, NSFL1C, NSMCE1, NUDT12, NUMB, OCLN, OGA, OOEP,
OPTN, OSCP1, OSER1, OSGIN2, OTUD1, P3H1, P4HA2, P4HB, PABPC1, PACSIN2, PALLD, PARP3, PBRM1, PCCA, PCDHB16, PCED1A, PCID2, PCMTD1, PCSK6, PDIA2, PDIA3, PDIA5, PECR, PELI2, PER1,
PGGHG, PHC3, PHYH, PHYKPL, PIGA, PIK3C2A, PIR, PLD3, PLEKHB1, PLEKHG1, PLPP5, PLPP6, PMS1, PMS2, POLG2, POLR2M, POPDC1, PPCS, PPP1R3B, PPP3CA, PPP3CC, PRDM4, PRKACB, PRKCH, PRNP,
PRSS8, PRTG, PSMD10, PSME4, PTGFR, PTPDC1, PTPRM, PYGB, QDPR, RAB39B, RAB3GAP1, RAB3GAP2, RABGGTB, RANBP10, RANBP2, RAP1A, RAPH1, RASSF3, RB1CC1, RBCK1, RBM5, REPS2, RFX7, RIBC1, RNF10,
RNF11, RNF14, RNF181, RORA, RORC, RPF1, RPP40, RPS27L, RPS6KA2, RPUSD3, RRM2B, RTCA, RTN3, SASH1, SBDS, SC5D, SCD5, SCEL, SCFD1, SDC4, SDCBP, SEC22B, SEC24D, SEC62, SEC63,
SEL1L3, SELENOS, SERP1, SERPINA1, SESN1, SETD5, SETX, SGSH, SGTB, SH3BP5, SH3GLB2, SH3PXD2A, SH3TC1, SKIC3, SLC22A15, SLC22A17, SLC22A3, SLC22A5, SLC24A3, SLC25A33, SLC25A36, SLC30A4, SLC36A4, SLC38A1, SLC3A2,
SLC43A1, SLC49A4, SLC9A2, SLC9A7, SLFN5, SLK, SNRPN, SNTA1, SNX18, SNX24, SPIRE1, SQSTM1, SRP19, SSR3, STAM2, STK32A, STK39, STX3, STX8, STYXL1, SUPV3L1, SUSD6, SZT2, TACC1, TACC2,
TAF9, TAFAZZIN, TANC1, TANGO2, TAPT1, TARS1, TBC1D20, TBC1D23, TBC1D30, TBKBP1, TC2N, TCEA1, TCF25, TDRP, TFF3, TGIF1, THAP3, TIGD2, TIMM17B, TJP1, TLK1, TMBIM6, TMC6, TMED7, TMEM167B,
TMEM234, TMEM263, TMEM33, TMEM39A, TMEM42, TMEM52, TMEM59L, TMEM8B, TMPRSS2, TMPRSS4, TNFRSF10B, TNFRSF21, TNK2, TOGARAM1, TOM1, TP53, TP53INP1, TPD52, TPD52L1, TPM1, TRIB3, TRIP10, TRPV6, TSPAN3, TSPY4,
TTC39B, TUBE1, TUBG2, TUFT1, TVP23C-CDRT4, TXNRD1, UBALD1, UBE2O, UBL4A, UBXN4, ULBP1, ULK1, UNC5B, USP32, USP36, USP4, USP9Y, VAMP7, VASN, VEGFA, VMP1, VPS35L, VPS37B, VPS39, VPS53,
VSIG2, VTI1B, WARS1, WASHC2C, WASHC4, WBP2, WDR1, WDR19, WDR41, WHAMM, WNK1, WSB1, XBP1, XPC, XPOT, XRRA1, YPEL5, YY1AP1, ZBTB21, ZBTB25, ZFAND2A, ZMAT3, ZMYND12, ZNF197, ZNF202,
ZNF213, ZNF229, ZNF263, ZNF32, ZNF333, ZNF365, ZNF419, ZNF433, ZNF532, ZNF554, ZNF555, ZNF598, ZNF644, ZNF703, ZNF77, ZNF770, ZNF841, ZNG1B, ZRANB1, ZYX, ZZZ3

Down-regulated or lower (1253):
C1QL4, TAF9B, MRPL35, RUVBL2, CCNF, HBE1, HCFC1, NUP43, GPR153, CHMP7, MCUB, DEK, RAMP1, E2F1, RBBP7, AVPR1A, ISYNA1, HBQ1, NLGN1, RIPK1, ANKRD30A, PIGW, MSMO1, BRI3BP, MATK,
SLC44A1, PLK1, RRP36, ACTR2, NR3C1, SAMD1, CPLX1, ADCYAP1, GLO1, NUFIP2, TXNRD2, MANEAL, RTKN, DKK1, TONSL, HYAL2, NUCKS1, PGRMC1, CDC20, ATP1B1, TUSC3, MRPS34, PHIP, RCC1L, SAC3D1,
CNNM1, RAP2A, ADAM22, CCDC74A, GART, LONRF2, DUSP9, SLIT2, MRPL15, SMAD7, FBXL16, PHLDA2, KBTBD6, PPM1E, CSK, ALDH3A2, PNKD, ID3, NRARP, TRIM14, KCNC3, PAPSS1, TMEM64, POC1A, SRSF2,
SACK1D, FBXO41, STARD3NL, TOB2, MANEA, EHD1, CASKIN2, SLC25A5, MGME1, PARVA, SLC27A4, MOB1A, GNPTAB, MKKS, MELK, PCBP4, MAPK4, MYH14, SERBP1, IRF2BP1, RUMY4, RO60, PTPRG, CDK19, UNG,
GATAD2A, DNAAF5, SPDEF, AURKB, ATP13A2, ECT2, CITED2, IL22RA1, ERCC6L, SMARCC1, TSHZ1, PAFAH1B3, GPR180, DIDO1, CHMP1A, PSMD5, IVNS1ABP, PCDHA2, VASP, CAMK2D, CD320, NUP155, PROM2, HMG20B, GNG4,
PGCKA1, DDX5, DLG1, HIBADH, FOXA1, MTERF4, SPOUT1, SBK1, ABCA3, MIS18BP1, FANCC, ACADM, SMARCA2, MCM6, DPYSL2, NCAPD3, WNT2, UBE2J1, SERTAD2, EEIG2, VKORC1L1, H2AZ1, MCM3, MYC, CRACR2B,
GABRA1, TRIM3, CLIP2, THBS1, MEX3A, DLAT, TUBB3, NALF2, LYRM2, DHRS2, NSD1, MOB4, CKB, SCRN1, MISP3, KIF2C, NUP62, MAT2A, TMEM54, CLSPN, TBPL1, WAPL, ZBED1, C1GALT1C1, EMC1,
ABHD15, CNN3, COMMD4, ARPP19, LRP8, SLAIN1, CDC25B, ZBTB42, COMT, ZBTB45, ALDH5A1, SOX21, PLOD3, PUS7, MAP1B, CENPB, IRGQ, RIMS3, SPAG5, RAB4A, EPHA3, ITGA4, MCM8, SNRPA, LRFN1,
RAD51D, EEF2K, DHX9, RPA3, PLK4, UBE3C, FOXRED1, WRNIP1, FXYD3, MACROH2A1, RGS11, UHRF1, GNPDA1, SRSF7, SCIN, NUDT21, SWAP70, CAMK4, UCHL5, RAP1GAP2, BICD2, CDKN2C, SRP9, H3-3B, OTULINL,
ATP8B2, REEP4, MAGEA1, CHGA, CTDSP1, POLR1A, KANK2, POLR1G, CKAP2, TLX1, ACBD7, ATP1A3, G3BP1, PSPC1, LRR1, SACK1H, LRATD1, CHML, BIRC5, RBMX, BEX2, SPOCK2, POGLUT3, HOXC8, SLC19A1,
C21orf58, FANCL, PIGM, PFKFB3, FZD1, LLGL1, ZNF273, PEG10, PRPF4, CENPV, PPP1R9A, SIX3, RAD51AP1, HMGB1, ST3GAL1, SNAP91, HNRNPR, QKI, NANOS3, TLNRD1, RIPPLY2, SGCE, ABI2, MRS2, LRIG1,
TPX2, TUBB4B, CAMK2N2, NEDD1, CD47, PIGN, HAUS1, CYB561A3, STEAP1, GOPC, DPYSL3, UBE2E3, IARS2, LCMT2, CRAT, CAMKV, SMARCA5, LDHA, PHTF2, ENC1, SPIN4, ARL6IP1, B4GALT2, KIFC1, PCNX4,
LMBR1, GRWD1, BEND3, AP2A1, CBLN2, GALNT11, ZNF595, TCTA, NUDCD3, KIF11, CCND1, TRIM47, ZFP3, TOP2A, NAPEPLD, ICMT, RAB23, NKX2-3, MRPL11, SREBF2, PPIP5K2, UNC13B, METTL2B, CBR3, SLC35D1,
PLXND1, TMEM63B, KCNQ4, FANCD2, CCM2, ZNF100, SOX4, DCTPP1, ZFP36L1, LHFPL3, SPC24, MPZL1, TRAF7, FUBP3, NCAPG, SKA3, MTHFD1, FASN, DNASE1L1, SHLD2, NLGN2, DGKZ, SCAMP5, PRPF31, TOMM20,
SGO2, TMTC1, WIF1, AP3M1, GINS4, TEAD2, PLS3, SPRYD7, SHMT1, NOC3L, CDYL2, TFRC, P3H3, KIF20A, PARP1, MARCKSL1, EFNB3, GUCY2D, MYCBP2, TCF7L1, PLOD2, EXO5, CTSC, PLEKHG2, SPPL2A,
ZNF786, SEPTIN2, HOXA10, LSM7, MPZL2, STMN3, GABPB2, ZNF681, BCL2L12, CASTOR2, UBE2T, FOXRED2, PRC1, PRKG1, ECE1, TET3, PIH1D1, POLR1D, PLCXD1, CCKBR, PI4K2B, DECR1, NIPSNAP3A, CGREF1, MDH2,
ARHGAP11A, CDK1, CFC1, CALM3, TYMS, AURKA, HAUS7, GLCCI1, AKR1C3, PPP5C, MAGEA4, MSH2, ADRA2B, HMMR, CD46, RHOU, DCAF6, PHF19, ELOVL6, PLCB3, TBX3, SELENOT, DERL3, FANCG, RFWD3,
DHFR, RFC2, RAD21, TMEFF2, NCAPG2, RCC2, PLPPR1, EIF4B, ACKR4, ICAM5, MZT1, ZNF736, TEDC2, DPY19L1, MARCKS, CSRP2, TIMELESS, IQSEC2, SMTN, NRM, PCDH18, DCLRE1B, MEST, KISS1R, CKS1B,
TASOR, RAI14, CDT1, CELSR3, CDKN2D, KIF14, TPM3, NUDT1, FBF1, FAM222B, BUD23, HNRNPUL1, TOPBP1, SLC29A1, ORC6, EFNA3, CHRNA3, CCT5, DCAF12L2, BRAT1, MXD3, GCNT1, DEPDC1B, WDR76, SRSF1,
PCDHA13, HSPA1B, DYNLL1, RB1, TK1, GSR, DYNC2I2, AKIRIN2, CDC45, CIC, SPDL1, OAT, BRIP1, BSN, GSTO2, CRYBG1, ARPC2, PPA1, ZNF276, DARS2, RNGTT, CDH15, SLC6A6, CENPM, PRRT1B,
PRMT1, CCNE2, ARL6IP6, SLC35B2, ALG10B, CARMIL2, TMEM237, LMNB1, ODF2, NUP85, EPHB4, CEP97, ASH1L, SLC2A12, ACTN4, RHOB, SH3D19, SAPCD2, MBOAT7, DNMT1, TNRC18, CELF5, NUP107, OGDH, INPP5J,
HIRA, SFPQ, ANKRD50, GPAT2, ZNF43, LIMS1, SEC16A, TTYH3, DOCK9, PRKCD, FEN1, HYCC1, HADHA, PM20D2, AGPAT3, MYBPC1, NELFB, RAB33B, PTCH1, SATB2, KBTBD11, PMEPA1, SPRY2, GPX7, URB2,
KIF23, OSBPL8, CLU, MAD2L1, ALPK3, PCDHB2, HNRNPA1, COQ8A, MRPS2, CDC7, RMI2, GJD3, ZWINT, ASIC1, NCOA2, TACR1, ZNF718, ZNF668, NKX3-1, APLP1, CSTF3, YWHAQ, EHMT2, FANCI, IPO4,
SEC11A, NSD2, DGAT1, ZNF724, TUBA1A, CROT, RCC1, EDIL3, KIF24, LIN7A, ATP5MF, INCENP, SRPK1, ZNF619, TUBB6, CHPT1, VPS13A, ZNF503, RUMY2, PKMYT1, ACOT7, RUMY1, PRPF38B, MBNL1, RECQL4,
IDH3A, PMPCA, ANKS6, RANGRF, DTL, BAHCC1, CYP1B1, SLC25A23, CDH24, ZBTB10, HSPB8, NUF2, MYBL2, HNRNPD, ADGRA3, ZC3HAV1, TIMCC, VPS4B, TACC3, CIAO1, TTK, GMCL1, TSLIG3B, NCAPH, SLC39A6,
ABCD3, DCPS, MVD, PTCD1, SPATA13, NPR2, CGN, FOLH1, H2AZ2, ZDHHC20, GPR35, TBX18, MYEOV, SREBF1, PPFIA3, BRCA1, SLC35A4, AHNAK, DSCC1, UBA1, ZNF726, PRUNE2, DBNL, PLD6, ETV1,
HMGCS1, PRKAA1, ASPM, ATXN7L3, KIF18B, GNB2, STX10, CCDC28B, LDLR, BACE1, NEK2, IGSF9, ECSIT, IRX3, NOP56, XRCC2, BZW2, SSX2B, LBR, SLC7A8, HEXIM1, SECISBP2, SPC25, RRAD, FUS,
GCH1, YWHAH, TOP3A, ZNF704, DENR, SLC25A20, CKAP2L, MKI67, FIRRM, MTAP, CCT6A, CDC6, EZR, NLN, PLXNA2, NDC1, KHSRP, DLGAP3, P2RY1, CUL3, RPRM, TSR1, NFIX, CDC42BPG, PCLO,
KIAA0930, NEK6, RPIA, CPT1A, VSTM2L, SHANK3, GEMIN6, NUP210, DUT, CCNB2, NELL2, WDR12, NPDC1, INO80D, KPNA2, ERCC2, ZC3H4, TCAF1, XKR7, LLGL2, MRTO4, CHEK1, KLK4, SUDS3, QARS1,
ARHGDIA, TOR1A, SLC29A2, CASP2, PNPLA6, SNAP47, FIGNL1, HGH1, RFC4, SYNGR3, CYB5B, SLC43A3, CDCA5, DPYSL5, MCM7, EED, DNAJC22, DNAJC9, ITPR2, ID2, NETO2, DYNLT1, PPM1F, GMNN, NEMP1,
BCORL1, UBE2S, RACGAP1, ADGRL2, KIF22, PTGR3, NETO1, TBC1D24, ABRACL, LSM4, NNT, HP1BP3, PXMP2, CNTROB, DLGAP5, ALDH7A1, ZCCHC14, MTBP, VARS1, PAXX, SOSTDC1, MOGAT3, USP32, EBNA1BP2, HNRNPM,
SPTBN4, EXOSC5, BUB1B-PAK6, FREM1, CLPTM1, SUMF2, SCD, PARM1, VWA5B2, NUP205, ENTR1, CD2AP, MMP16, ADAT1, KNSTRN, SLC27A3, SYTL2, SLC39A10, DEPDC1, AGAP2, ELOVL4, TLE2, TMEM80, ENTPD2, SKI,
ASF1B, NOTCH3, CHRM3, NPNT, CDC50B, SGCZ, SIX2, PROS1, TMEM102, SMU1, PUS1, GTF2I, TRERF1, CS, ITGB5, MDFIC, CTNNA2, DDX39A, ESCO2, ZNF804A, SKA1, COCH, SIGMAR1, GHDC, SLC4A2,
ZNF385B, ETV4, CKMT1B, PPM1G, FRAS1, WASF1, RPS6KA1, PTH2, PRKAR2B, KIAA1143, KIF20B, CHAF1B, PRDM13, FST, APAF1, CLPB, RRM2, CDCA4, PDE3B, SLC46A3, CXXC4, SFXN1, SEMA3C, ERMP1, CCDC92B,
PRR15, TMEM97, CPNE8, DNAJA1, TWNK, STMN1, PAXIP1, HTR1A, IGFBP3, FBXO5, BCOR, MARS2, WDR5, SMC3, BZW1, TAF5L, DSE, SNRNP25, HMGB3, TMEM14A, ANLN, ZNF789, GNAI2, CCDC106, SNRNP200,
DOK6, SMAGP, SSBP4, PRTFDC1, IRS2, PON1, PSIP1, PYCR3, NCAPD2, TMPO, SEPTIN7, RBBP4, SPATA2L, HSD17B11, TRA2B, PTBP3, SYN1, TGFB1, PDZD4, TCF19, MUL1, GSK3A, SNPH, SEMA6A, FLOT2,
GEN1, MYORG, GTF2H3, RAB3C, ACLY, TMEM107, PAGR1, RCAN3, FAR2, DCAF15, WDR54, ACBD5, GINS1, PPIL1, TMEM203, RFC3, NEURL1B, COLGALT1, CDH6, C1orf116, CARM1, FDPS, TFAP2A, PTPRU, CRKL,
PIMREG, PPP1CA, DPEP3, TPGS2, ARID1A, DSEL, HEYL, ZNF107, ANK1, SCO1, HOXB13, UNC13A, IMPDH1, KHDRBS2, TMUB1, PTDSS1, EPDR1, CPOX, CDCA3, STRN4, PPP3CA, BAZ1B, TBC1D14, KANSL1, SUGT1,
CTXN1, PPP1R10, TOP2B, ABCA2, PHF21B, PYDC1, CENPH, TRPS1, PKN3, DISP3, GTPBP3, SON, SRSF3, GRIN2D, PIK3R3, SLC39A8, COLEC12, DSN1, SYT4, TDRD5, PHF6, C1QBP, FBXO6, TPPP3, MAP3K7,
SRSF10, MCM5, CDH10, TRMT6, EIF3B, MRPL4, TSEN34, E2F8, SYT7, SSX2, RRM1, EIF1AX, GPC6, KCTD8, CTPS1, MCM4, ATAD2, PRDX3, ESYT2, NFIB, TM9SF2, AFF3, SCML2, ZIC5, MIB1,
ADAMTS1, FKBP5, DIS3, ABT1, DDX56, PAQR4, LASP1, PUS7L, AP5M1, RPL7L1, FAABTP, WNT8B, UROS, LMNB2, IPO5, TRIM59, ACSL6, ADGRB2, MAPK8IP2, RANBP1, ARRB1, HMGCR, LRBA, BCAM, VPS36,
GRIN3A, TMEM108, CENPQ, ANO6, ISOC2, TLL1, TLCD1, TMTC4, KHDRBS1, PTBP1, C4orf46, ITGA7, COL5A1, SOD2, UBE2C, CHAF1A, HDAC1, TLN1, ANP32E, YBX2, GUCD1, COX15, HJURP, ZBTB39, NUP58,
VCAN, CENPI, KRT19, HLTF, PHF14, UCK2, EHBP1, BUB1B, FASTKD4, AMMECR1, HYAL3, ARL4A, DOLK, TRIM28, NT5DC2, ATL3, C2orf68, EPHA7, ASB13, ARPC1A, PSMG4, ADSS1, TFDP1, MCCC2, ELAVL1,
FOXM1, OIP5, KIF4A, SLC68A1, ELL2, ZC3H18, PRR12, SPRED1, KIF15, RNASEH2A, PRRT3, MBNL2, PAICS, BMP1, PRMT6, PBK, SEPTIN8, MASTL, PCLAF, EME1, RAD18, PITPNM1, SPATA33, PABIR2, DAZAP1,
IPO7, ZWILCH, API5, ARID5B, CARNMT1, SLC6A15, LRRC8A, H2AX, RPUSD1, CDCA2, ACHE, TNNT1, LPGAT1, POLD1, NUP133, SLC1A1, OTX1, FGFR3, CHD7, PRKDC, FASTKD5, CILK1, GLYAT, CADPS2, CENPO,
TIRAP, ZNF592, ZNF618, GPC4, HENMT1, AREG, CDK5R1, SMPD3, KLF7, TRIM35, SLC38A2, EPHB3, FAM110B, ZNF837, SELENON, CDK2, PNRC2, CCNB1, PRIM1, KAZALD1, MTSS1, KNL1, SMARCA4, ENHO, KCTD9,
CPSF6, ITPR3, DHX33, NCBP1, CCNA2, SHOX2, RAVER1, BLTP2, GTSE1, ILF3, ROBO1, PTPN18, DHX15, GDF11, PTPRB, HELLS, ZDHHC18, MEGF8, PRXL2A, MSL3, TM6SF2, RALGPS2, SMC1A, LGALS1, RBM3,
CCT3, KNTC1, TMT1A, ZNF395, NIPAL3, FSCN1, FAT1, RBM4B, SH3BGRL2, NFASC, DDB1, PCNA, KIAA1549, NUP35, GNAQ, DHDDS, TMEM143, NXPH4, CENPN, NFYA, ATG4D, AMER3, TRIP13, ARRDC2, CBX3,
DDIT4L, HAUS8, SLC44A2, CENPW, CAPZA2, POLA2, SLITRK1, PPP1R13L, CIAO2A, AJUBA, TTF2, ZFTA, TOMM40, RBMY1B, NRGN, PTTG1, MFSD12, GPR101, HOXA13, CACNB3, SHCBP1, PCNT, FZD9, NWD2, SMARCD2,
EIF5AL1, PIGU, EDARADD, DOCK7, NASP, GFY, ATP6V1B2, TDP2, PARP14, IMPDH2, LDLRAP1, FOXA3, AGL, BCAT2, SOS1, PPIF, GULP1, GALNT10, MCMBP, CBX5, BUB1, IQCE, PRADC1, TRIOBP, SPTBN1,
POLR1B, DDAH1, NHEJ1

Set: GSE169356 0 V 3 IVERMECTIN HUMAN
Study: GSE169356
